JOSD1
Homo sapiens, Harmonizome dataset CM4AI KOLF21J CRISPRi Gene Perturbation Atlas

Josephin domain containing 1.  (NCBI Entrez Gene Database, 9929)

Set type: gene perturbation
Association: gene-gene perturbation associations by differential expression of gene A following perturbation of gene B
Measurement: gene expression by RNA-seq

Increased expression (422):
FGF17 CISH LTBP1 TMPRSS13 DIPK1C PRTG PAX2 ZFHX4 CHAD LHX5 VAX1 ZNF503 TMEM217 DKK4 GMFG PAX6 FEZF2 FGF3 RGS13 UBXN10 PITX2 SMIM17 HES5 CTAGE9 NXPH3
CRB1 SIX6 BMP5 C1orf146 NANOGNB SPAG11A CIMIP4 ZMYND15 SCRT1 PLPP4 PECAM1 GLI3 EPHA4 PARS2 SYTL4 RC3H2 GCM1 NTRK1 CPED1 ACOT4 DMP1 MTHFSD TCP11L1 CLDN2 CALML5
TOPAZ1 FRS2 SCRT2 CYBB CMTM5 KRT16 DPP10 ZNF385B CACNA1S IRF5 CHRD WNT11 ANXA10 CATSPER1 UROC1 FZD5 CXCL16 SLITRK6 CLEC5A SLC30A4 OLIG3 FBN2 CHRNA10 GAD2 IL17RD
KRTAP5-7 PMCH AADACL4 TNFSF18 HMX3 GNG13 NPIPA8 PTGER1 B3GNT6 AVP NOTUM BIRC7 SLC39A12 TAS2R8 WT1 DDN LILRA6 SOX5 LONRF3 ZNF287 PPP1R3G ELF5 SLX1A BPIFC IFNK
NYAP2 TNFRSF13B TPH1 SPDEF IRX5 RAX PON1 NEUROD2 PPBP CARD18 FGF21 LAPTM5 IMPG2 SPRR2A OR9G4 UTS2B C8B SPRY1 MYH6 KCNV1 AVPR1B ROPN1B PROK1 PROX2 APBB1IP
WNT7B FOXC2 SHROOM3 ASB4 TEX19 IQCF1 CRABP2 HOPX B4GALNT2 IRAG2 SQOR TMEM270 CFAP299 SERPINB2 HES1 ARMH2 MEIS1 CIBAR2 MYMK GNG14 CAPSL SPDYE9 SLURP2 ITGAD SPMIP11
CILK1 LYPD2 GCGR MYLK2 CFAP157 RBBP8NL PDK4 ARMCX5-GPRASP2 CENPA RASAL3 PIWIL3 CCR3 MYO3B VCX3B FGFBP1 OXGR1 PALLD SYNE2 PRR18 KLHDC9 CCDC154 PYHIN1 HGFAC RAI1 NHLRC1
A3GALT2 EBF3 TLR7 PALMD TLR4 ETNPPL KLF2 SMIM23 MS4A3 CDHR5 CNTN6 TAS2R50 BPIFB1 IL21R CNTN4 MLANA MKRN3 NPIPB8 HTR3B IL16 DLK1 LTK ADAMDEC1 MAML3 WSB1
GNAZ EPHA7 DMRTA2 SLC34A2 GLB1L2 PLEKHM3 CDH23 DIO3 BMP4 CXCR4 CADM1 SIX3 PAX3 FJX1 HAPLN1 LSAMP OTX2 MYNN PCDH9 TCF12 PAMR1 MPP7 ZNF836 CDH2 SOX11
ARL4C MUC15 DLX6 GLIS3 GREB1L TTC3 ARHGEF40 STAM2 LIX1 MECOM ZNF611 FBXL14 ICAM1 SGPP2 ID1 FEZF1 CLHC1 TFPI MEST DLX5 CCDC126 DR1 ATP13A4 ZSCAN31 EPB41L5
DLG3 SLC9B2 TBX3 SCAND3 CPE NAV3 FGF8 OLFM3 DACH1 TPBG RUNDC1 ECHDC1 MEIS2 RAP2C ZNF608 TENM3 PDLIM5 ZNF521 TMEM231 OTUD7B IRS4 TEDC1 EML1 GUCY1A1 SPDYE16
CEACAM1 CLVS1 CBX8 FAM209B SPMIP2 ST6GALNAC5 PTCHD4 HPCA FKTN SLC60A2 SP9 DERPC TBC1D9 CXCL1 PLXNA1 GRIK2 SEMA6D ERP27 MSRB1 SVIL MAGI3 KLHL20 TBCD DCLK2 ZBED5
ZDHHC3 EFNA5 HLA-DRA PAX7 NRIP1 SMOC1 COL11A1 GRIA1 PRICKLE2 VSX2 PTPN1 PAX5 APCDD1 CCDC138 PCDH17 CENPQ MYO18A RGS12 SLC9A8 MAPK10 ASTN2 SELENOP HIPK2 BABAM2 RPRD1A
QSOX2 L3MBTL3 EPM2AIP1 MMACHC LRP2 DMD RBM41 NELL2 MACROH2A2 NR4A2 TRIM38 F12 NEDD4L YAE1 DCAF6 WNT5B SOX6 PRRC2B MZT2A TMEM63A ADAMTS9 TMTC2 DENND1B UVSSA LDLRAD3
DSC2 FZD3 ASXL1 GPC3 PCDH7 USP3 FBXL20 IFT57 FLRT2 PLCH1 ARHGAP5 TMEM123 MESP2 UBE3D C14orf39 CAMK2D IRS1 FAN1 APH1A ZNF660 STC1 MAP2 APPBP2 TSPAN18 MTFR1L
CEP97 RBMS1 SH3BP5 FAM181B MAPK4 FZD8 ACER3 LCA5 PDE1A LRRC4C HYCC2 CYP2R1 TBL1XR1 LHX2 PIKFYVE NEBL DENR LGI4 ZNRF3 SUN1 MACROH2A1 FST PODXL2 TEX46 GH2
ABCA9 FBXW10B INSYN1 CFAP100 SLC46A1 CCDC121 RAMAC ADIRF DCAF12L2 GRHL3 IGFBP5 MIPOL1 SPOCD1 WIF1 POLR2J3 GIN1 BCORL1 NRG1 TMEM106A GPS1 IKZF2 BAHCC1

Decreased expression (199):
ADGRE5, MMP3, P2RY13, ANKRD34A, PAPOLB, PTPRQ, SNRPN, MAMLD1, A1CF, NPPC, BDKRB2, LTF, TUBA4B, ZC3H10, GDF9, NIM1K, KCNK7, PODXL, LAMA4, PAQR6, SPINT4, P2RX1, LRRC24, IRF2-DT, RMI2,
NOTCH2NLB, LCN12, SKA3, MOGAT3, PLA2G2A, LRRC63, WAS, VRTN, SLC60A1, AADACL3, SPEF1, ZBTB44, MEIG1, RPL38, G3BP1, MPI, GFUS, SNU13, TEX15, BMAL1, ELK3, JOSD1, LAMTOR1, PLA2G4C, MRGPRF,
PCSK6, SLCO4A1, TULP2, MAFF, UCHL1, RPLP1, CADM2, CAPZB, MRTFA, ARPC1B, AP2A1, LARP1, KIF26A, DOCK1, CATSPERD, RNF113A, C13orf42, PTGES2, LSM1, DBNDD1, NAP1L5, RAMP1, SPINK13, CHURC1, HSP90AB1,
STRADA, HSPD1, LRRFIP1, LRRIQ1, ZNF343, NKX1-2, NOL7, SRSF11, SURF6, CRMP1, RPAP1, SOD1, RPS21, ADM5, CACHD1, LAPTM4B, LRPPRC, CYP2F1, FAM169A, DNAI2, BROX, CENPK, HSPA5, EVA1C, RGS17,
CYP2E1, C2CD2L, DPP9, MRPS30, ZNF280D, PLCG2, RSL24D1, DSEL, PA2G4, ATP12A, ZW10, COX7C, BEX1, BICDL1, ROR1, TMEM14C, TRAF7, PEMT, SEPHS1, KLHDC2, ADISSP, TRIM27, KCNH6, CDK9, FAXDC2,
ZNF620, MKRN2, HMOX2, MUS81, LRRC37A, RAC1, HNRNPK, AOC2, KCNK6, FSTL5, ACTB, L1TD1, CIAO2A, HDAC9, MYO1F, PIN1, CPLX2, RBM12, KCNG3, HNRNPDL, AVEN, PDLIM1, ANO5, A1BG, AP4S1,
ADAMTS8, NDUFV3, STARD8, RNF8, HAAO, CYP1B1, CYB5R3, PIGL, FEN1, DDX56, UNC5D, STXBP5L, DRC8, RFLNB, SYN2, PRUNE1, ULK4, TNFSF11, TKFC, APELA, RPS29, BLCAP, INPP5B, CCT6A, PSAT1,
ZNF165, LAMP1, FKBP8, PARP1, YARS1, RPL14, ATAD3C, NDUFS5, SPATS2L, ESD, CSMD3, PFKP, STK38, ST13, XKR8, COMMD7, RAB27B, PNMT, UFM1, RPUSD4, SGSM2, CCR5AS, ACP6, CMAS
